Organism: Homo sapiens
Source: Harmonizome dataset Carcinogenome Chemical Perturbation Carcinogenicity Signatures
Set type: small molecule perturbation
Association: gene-small molecule perturbation associations by differential expression of gene following small molecule perturbation
Measurement: gene expression by L1000 assay

Increased expression (159):
LOXL1, AMDHD2, TIMP2, TIMM17B, SPDEF, CEBPD, CSNK1A1, ZMPSTE24, FCHO1, UBE2J1, SPTBN2, TNP1, ANTKMT, PDGFRB, TIMP3, DHX58, HTR2B, CDS2, ARFRP1, MATN4, SMIM44, COL10A1, GJA8, MCUR1, HSD17B14,
CXCL14, KAT6B, TOP6BL, POMC, CCDC85B, DEPDC5, SORT1, CRYGC, MORN1, S100A14, KLK5, KRT16, ABHD17B, TRAPPC6A, CRNKL1, ACTN4, AEBP1, ZNF205, LAMA5, TBXAS1, NFKBIL1, ZNF706, IFI27, GPR27, CLCN1,
SLC13A2, SLC6A7, CYB5R5, CD24, YTHDF1, ZNF562, TWSG1, CCDC6, CRYGD, IFNB1, TMEM230, ARSD, PDSS2, LAMP5, TRIM5, SYNGAP1, RAB11FIP2, RAB3A, SAMD9, PCDHB3, FAM114A2, OXT, PANK3, DZANK1, EFCAB14,
AHDC1, ZNF668, SMPDL3B, SMAD6, CHRNA10, EPHX3, PDCD1, GPBP1L1, TBL3, SAMD14, ANO1, HOXA6, CHFR, UNC93B1, ZNF195, KRT15, MLST8, PTP4A3, LARP1, SCGB2A2, CSRNP3, CBARP, IFT140, SAP30L, SNRPB2,
BNIP2, MUC5B, NR2F1, ZNF33B, COMP, INPP5J, APOA4, GGT5, CNPY4, THBS2, CPNE7, FAF2, DOC2B, ADRA2C, TMEM184C, CCDC40, TMEM106B, ARMC9, MLPH, NFIX, SNCG, CXADR, MKKS, HOXC8, MTRF1,
DAAM1, EFHD1, CAAP1, MMP23B, ZNF268, KLK6, CRYBB2, UCKL1, RRAGC, CEMP1, SSPN, NMRK2, SHC2, RFTN1, ADM2, ITFG1, PCDHB12, ZCCHC2, PCDHB13, OSBPL7, CRYBB1, EHF, AIM2, E4F1, DDX10,
AP3S1, LGALS3BP, TJP3, DHRS11, ZXDC, MRPL34, LRRC17, IFI44L, RB1

Decreased expression (87):
- CCNB1 (cyclin B1)
- HAT1 (histone acetyltransferase 1)
- UBE3C (ubiquitin protein ligase E3C)
- PLK1 (polo like kinase 1)
- SNCA (synuclein alpha)
- TLCD3A (TLC domain containing 3A)
- NGRN (neugrin, neurite outgrowth associated)
- ACAA1 (acetyl-CoA acyltransferase 1)
- PPP2R3C (protein phosphatase 2 regulatory subunit B''gamma)
- BASP1 (brain abundant membrane attached signal protein 1)
- MAP4K4 (mitogen-activated protein kinase kinase kinase kinase 4)
- SORBS3 (sorbin and SH3 domain containing 3)
- SLC4A1 (solute carrier family 4 member 1 (Diego blood group))
- PFN1 (profilin 1)
- RRAGA (Ras related GTP binding A)
- PRKRA (protein activator of interferon induced protein kinase EIF2AK2)
- ALAS2 (5'-aminolevulinate synthase 2)
- FAIM (Fas apoptotic inhibitory molecule)
- DMTN (dematin actin binding protein)
- EPB42 (erythrocyte membrane protein band 4.2)
- NACC2 (NACC family member 2)
- NCAPG2 (non-SMC condensin II complex subunit G2)
- RFC2 (replication factor C subunit 2)
- GALE (UDP-galactose-4-epimerase)
- CYFIP1 (cytoplasmic FMR1 interacting protein 1)
- CRTC3 (CREB regulated transcription coactivator 3)
- UBE2S (ubiquitin conjugating enzyme E2 S)
- POLE3 (DNA polymerase epsilon 3, accessory subunit)
- CCL20 (C-C motif chemokine ligand 20)
- TMCC2 (transmembrane and coiled-coil domain family 2)
- FNDC4 (fibronectin type III domain containing 4)
- PSMD6 (proteasome 26S subunit, non-ATPase 6)
- PSRC1 (proline and serine rich coiled-coil 1)
- DVL3 (dishevelled segment polarity protein 3)
- SLC35G2 (solute carrier family 35 member G2)
- ATG7 (autophagy related 7)
- ITGAV (integrin subunit alpha V)
- ANKRD10 (ankyrin repeat domain 10)
- EN2 (engrailed homeobox 2)
- DES (desmin)
- ITGA5 (integrin subunit alpha 5)
- VPS45 (vacuolar protein sorting 45 homolog)
- SARAF (store-operated calcium entry associated regulatory factor)
- ACKR1 (atypical chemokine receptor 1 (Duffy blood group))
- EZH2 (enhancer of zeste 2 polycomb repressive complex 2 subunit)
- RPS5 (ribosomal protein S5)
- PPP1R2 (protein phosphatase 1 regulatory inhibitor subunit 2)
- NISCH (nischarin)
- PGC (progastricsin)
- BPGM (bisphosphoglycerate mutase)
- CENPA (centromere protein A)
- RNFT1-DT (RNFT1 divergent transcript)
- DDB2 (damage specific DNA binding protein 2)
- ST18 (ST18 C2H2C-type zinc finger transcription factor)
- MEMO1 (mediator of cell motility 1)
- ARHGEF40 (Rho guanine nucleotide exchange factor 40)
- EFHD2 (EF-hand domain family member D2)
- PARP1 (poly(ADP-ribose) polymerase 1)
- EXOSC10 (exosome component 10)
- ENO3 (enolase 3)
- CABYR (calcium binding tyrosine phosphorylation regulated)
- HBG1 (hemoglobin subunit gamma 1)
- SHPK (sedoheptulokinase)
- SYNM (synemin)
- PROM1 (prominin 1)
- TRIM58 (tripartite motif containing 58)
- CCL18 (C-C motif chemokine ligand 18)
- MARS1 (methionyl-tRNA synthetase 1)
- ITK (IL2 inducible T cell kinase)
- SMTN (smoothelin)
- CNIH1 (cornichon family member 1)
- RIPOR1 (RHO family interacting cell polarization regulator 1)
- AHSP (alpha hemoglobin stabilizing protein)
- FAM168B (family with sequence similarity 168 member B)
- CIB1 (calcium and integrin binding 1)
- H2AX (H2A.X variant histone)
- HYAL2 (hyaluronidase 2)
- PTPN20 (protein tyrosine phosphatase non-receptor type 20)
- UNC13D (unc-13 homolog D)
- PYGL (glycogen phosphorylase L)
- MARCHF8 (membrane associated ring-CH-type finger 8)
- GTF3C3 (general transcription factor IIIC subunit 3)
- HADHB (hydroxyacyl-CoA dehydrogenase trifunctional multienzyme complex subunit beta)
- FUCA1 (alpha-L-fucosidase 1)
- CHRNA5 (cholinergic receptor nicotinic alpha 5 subunit)
- SNX7 (sorting nexin 7)
- SPAG1 (sperm associated antigen 1)

Gene list: CRCGN017_MCF10A.WT.HP_24H:P13
cyclophosphamide 101.35 um perturbation at 24 h in MCF10A.WT.HP (Carcinogenome)
